Organism: Homo sapiens
Source: Harmonizome dataset LINCS L1000 CMAP Signatures of Differentially Expressed Genes for Small Molecules
Set type: small molecule perturbation
Association: gene-small molecule associations by differential expression of gene following small molecule perturbation
Measurement: gene expression by L1000 assay

Increased expression (28):
HLA-DRA, PRKAG2, CCL19, GPR137B, SERPINE1, RARRES1, HP, PON3, CP, F5, MCL1, DUSP1, 1060P11.3, SHTN1, NNMT, RGCC, SPRED2, TRIM2, DEGS1, PDE10A, COL11A1, GOLGA8B, TUBB2A, SEMA3C, TM9SF3,
STK26, SHC1, VPS28

Decreased expression (48):
AGT, AKR1C3, ARMCX1, ATP1A2, C2CD5, CA12, CALB1, CCND2, CDKN1C, CHAC1, CX3CR1, CXCL12, DLK1, DNAJB6, FABP7, FXYD2, GALC, GATA3, GATM, GPX3, HERC5, HK2, HSDL2, IFRD1, JAM3,
JUN, KIT, LCN2, MAL, MYBPC1, NPTX2, NRCAM, NREP, P3H2, PIP5K1B, PLCB1, PRSS2, PTGS1, RHOBTB3, S100P, SCNN1A, SEMA3B, SPINT2, TACSTD2, TLK2, TNFSF10, TPD52L1, VCAM1

Gene list: BRD-K29983336_rondual-kinase-inhibitor_HA1E_24_h_3.33_um
